# Tgf upregulated knockout lines cell, PMC6589181 (Table3)

Organism: Homo sapiens
Source: Enrichr library Table Mining of CRISPR Studies
Set type: hits from tables of published CRISPR screens

Genes (10):
GSC SMAD7 COL1A1 BMP4 ID2 SMAD6 LTBP1 CDKN1B PMEPA1 IGF1

Study: PMC6589181
